Organism: Mus musculus
Source: Enrichr library HDSigDB Mouse 2021
Set type: gene signatures collected for Huntington's disease research
Resource: https://www.hdinhd.org/

Genes (631):
Aarsd1, Abca2, Abca3, Abca5, Abcd3, Abhd17a, Acly, Acsbg1, Acsl6, Actb, Actn4, Actr1b, Adam15, Adcy9, Adgrg1, Adrm1, Ago1, Ahcyl1, Ak1, Ak5, Alad, Aldh3b1, Aldoa, Aldoc, Amph,
Ank1, Ank2, Ank3, Ankrd46, Anxa5, Anxa6, Ap1b1, Ap1s2, Ap2b1, Ap2m1, Aplp1, Aplp2, App, Aqp4, Arf1, Arfip2, Arhgap44, Arhgdia, Arl6ip1, Arl8a, Arl8b, Arpc1a, Arpc2, Aspa, Astn1,
Atic, Atp1a1, Atp1a2, Atp1a3, Atp1b1, Atp2a2, Atp2b1, Atp2b2, Atp2b4, Atp2c1, Atp6v0a1, Atp6v0a2, Atp6v1a, Atp6v1b2, Atp6v1c1, Atp6v1e1, Atp6v1g2, Atp6v1h, Atp8a1, Atp9a, Atxn10, Aup1, Axl, Bag6, Basp1,
Bax, Bin1, Brap, Bsn, Cacna1b, Cacng8, Cadm2, Cadps, Calb2, Calm3, Caly, Camk2a, Camk2b, Camk2d, Cand1, Caprin1, Cct2, Cct4, Cct8, Cd81, Cd99l2, Cdc42, Cdc50a, Cdh2, Cdip1,
Cdk5, Celf2, Cend1, Cfap36, Cfl1, Chgb, Chic1, Chic2, Chrm1, Ckb, Clcn6, Clic4, Clip3, Cltc, Cmpk1, Cndp2, Cnp, Cops2, Cops3, Coro1c, Coxfa4, Cpne5, Crmp1, Csf1r, Csnk2a1,
Cspg5, Ctnna2, Ctnnd2, Ctxn1, Cuedc1, Cul3, Cul5, Cul9, Dag1, Dbi, Dcps, Dctn5, Dcun1d1, Ddb1, Ddi2, Disp2, Dlg3, Dnaja1, Dnajc5, Dnm1, Dnmt1, Dock7, Dpp10, Dpp8, Dpysl2,
Dpysl3, Dpysl4, Dpysl5, Dst, Dync1h1, Dynll1, Dynll2, Eef1a1, Eef1a2, Eef1b2, Eef1g, Eef2, Efr3b, Ehd4, Eif3a, Elavl2, Elmo2, Eno1b, Eno2, Epb41l2, Epb41l3, Epn1, Epn2, Eps15, Eps15l1,
Erbb4, Ermn, Esam, Faf1, Faim2, Farp1, Fasn, Fbxo3, Fdps, Fkbp4, Fkbp8, Flot1, Fnbp1, Fsd1, Fundc1, Fxyd6, Fxyd7, Gabra1, Gabra3, Gad1, Gad2, Gap43, Gapdhrt2, Gda, Gdi1,
Gfod1, Gga3, Gja1, Gjb1, Glrx3, Gltp, Glud1, Glul, Gmps, Gna11, Gnai1, Gnao1, Gnaq, Gnas, Gnb1, Gnb2, Gnb4, Gng12, Gng2, Gng3, Gng4, Gng7, Gnpda1, Golga7, Got1,
Gpm6a, Gpm6b, Gpn2, Gprc5b, Gramd4, Gria2, Gria3, Grn, Gstm2, Gstp1, Hap1, Hcn1, Hcn4, Hdac11, Hdac2, Hgs, Hk1, Hnrnpu, Hpca, Hpcal1, Hpcal4, Hsp90aa1, Hsp90ab1, Hspa2, Hspa8,
Hsph1, Htt, Huwe1, Ifnar1, Ilf2, Impact, Impdh1, Impdh2, Isg15, Itch, Itm2a, Itm2b, Itm2c, Itpr1, Jak1, Jam3, Josd1, Jph4, Kcna2, Kcnab2, Kcnc2, Kcnj10, Kcnj4, Kcnk1, Kcnma1,
Kcnq2, Kif1b, Kif21a, Kif5a, Kif5b, Kif5c, Klhl11, Klhl7, Kpna1, Kras, Ktn1, Lamtor1, Lancl2, Lcp1, Ldha, Ldhb, Lin7a, Lnpk, Lrp12, Lrrc57, Lta4h, Man2c1, Maoa, Map1a, Map1b,
Map2, Map6, Mapk10, Mblac2, Mbp, Mcam, Mdh1, Mdh2, Me1, Megf10, Mfap3, Mgrn1, Mib1, Mios, Mlc1, Morc3, Mpi, Mtor, Myo1d, Myo5a, Nap1l5, Napb, Ncam1, Ncam2, Ncdn,
Nckap1, Nckap1l, Ndfip1, Ndfip2, Ndrg1, Ndrg2, Ndrg3, Ndufa8, Nedd4l, Nedd8, Nefm, Neu3, Ngly1, Nkiras1, Nlgn2, Nme1, Npdc1, Nrxn2, Nsf, Nsfl1c, Nub1, Odf2, Ogt, Opalin, Oprl1,
Otub1, Otud7b, Padi2, Pafah1b1, Pak1, Palm, Papss1, Park7, Pbp2, Pcbp1, Pcna, Pcnx3, Pdcd6ip, Pdpk1, Pdxk, Peg10, Peg3, Pex5, Pfdn2, Pfkp, Pgam1, Pgam2, Pgk1, Pgm1, Phgdh,
Pik3c2a, Pitpna, Pitpnm2, Pkm, Pld3, Plec, Plp1, Plpp3, Plppr4, Plxna4, Pnck, Ppp2ca, Ppp2cb, Ppp2r1a, Ppp3ca, Ppp3r1, Prdx1, Prdx6, Prepl, Prkar1a, Prkar1b, Prkar2a, Prkca, Prkcb, Prkcg,
Prmt1, Prmt5, Prps1, Prps2, Prpsap1, Prrt2, Prrt3, Psat1, Psma2, Psma5, Psmb5, Psmc2, Psmc3, Psmc4, Psmc5, Psmc6, Psmd1, Psmd13, Psmd2, Psmd3, Psmd4, Psme3, Ptma, Ptprc, Ptprn,
Ptprn2, Ptrh2, Pura, Pvalb, Pygb, Qdpr, Rab14, Rab15, Rab1a, Rab23, Rab2a, Rab3a, Rab3b, Rab3c, Rab6a, Rab6b, Rabep2, Rac1, Rad23a, Rad23b, Rbsn, Rgs17, Rhbdl1, Rhob, Rhog,
Rnf126, Rnf128, Rnf13, Rnf14, Rnf141, Rnf157, Rpl13a, Rpl19, Rpl27, Rpl3, Rpl4, Rpl6, Rpl9, Rps12, Rps2, Rps20, Rps27a, Rtcb, Rtn1, Rtn4, Rufy3, S100b, Scamp1, Scamp5, Scn1a,
Scn2b, Scn4b, Scn8a, Sec14l2, Sec31a, Septin3, Septin5, Serinc1, Set, Sgta, Sh3gl1, Sik3, Sirt2, Skp1, Slc12a2, Slc12a5, Slc15a4, Slc17a7, Slc1a2, Slc1a3, Slc20a1, Slc25a22, Slc29a2, Slc2a1, Slc2a3,
Slc32a1, Slc38a3, Slc3a2, Slc43a2, Slc4a3, Slc60a1, Slc6a1, Slc6a11, Slc6a17, Slc8a1, Slc8a2, Smc1a, Smpd3, Snap25, Snap47, Snph, Snx6, Sod1, Spag9, Sqstm1, Stam, Stam2, Stard3, Stmn1, Stum,
Stx12, Stx1a, Stx1b, Stx8, Stxbp1, Sv2a, Sv2b, Swi5, Syn1, Syn2, Synj1, Synpr, Syt1, Syt11, Syt12, Syt5, Taldo1, Tbc1d17, Tceal1, Tcp1, Tfrc, Timm8b, Tkt, Tmem106b, Tmem151b,
Tmem35a, Tmem59, Tmem63b, Tmem91, Tmub1, Tmub2, Tollip, Tom1l2, Tomm40l, Tpd52, Tpi1, Tpm1, Tpt1, Trappc13, Trim32, Trim44, Tsc22d1, Ttc7b, Tuba1b, Tuba4a, Tubb4a, Tubb4b, Txnip, Txnl1, Uba1,
Uba3, Uba52, Ube2e2, Ube2l3, Ube2n, Ube2o, Ube2ql1, Ube2v2, Ube2z, Ube3a, Ubl7, Ubqln1, Ubqln2, Uchl1, Uchl3, Unc5c, Urod, Uso1, Usp14, Usp24, Usp25, Usp34, Usp4, Usp5, Usp9x,
Vamp1, Vamp3, Vamp7, Vat1l, Vcl, Vcp, Vdac1, Vdac2, Vdac3, Vps26a, Vps39, Vsnl1, Vti1b, Wasf1, Wasf3, Washc4, Wasl, Wdr7, Wrnip1, Xpo1, Xpo5, Ywhab, Ywhae, Ywhag, Ywhah,
Ywhaq, Ywhaz, Zer1, Zfyve28, Znrd2, Zzef1

Set: The Global Ubiquitinome Data Of The Soluble Fraction From The Brains Of Q175 And WT Mice PMID31138642
Study: PMID:31138642
